# Genes Enriched In Macrophages Vs Microglia PMID24162652

Organism: Mus musculus
Source: Enrichr library HDSigDB Mouse 2021
Set type: gene signatures collected for Huntington's disease research
Resource: https://www.hdinhd.org/

Genes (21):
Icam2 Prg4 F5 Ahnak Fn1 Serpinb2 Thbs1 Fabp4 Ptgis Cfp Cxcl13 Ecm1 Slpi Pf4 Cd5l Emilin2 Crip1 C4b Ednrb Msr1 Alox15

Study: PMID:24162652
